Organism: Homo sapiens
Source: CM4AI KOLF21J CRISPRi Gene Perturbation Atlas, Harmonizome

Up-regulated genes (256):
AANAT, ABCG4, ABHD15, ACSL4, ACSL5, ACTR3C, ADAMTS18, ADAMTS9, ADGRE3, ADH6, AKR1B15, ALCAM, ALDH3B2, ALOX5AP, AMMECR1, AMT, ANKAR, ANKRD61, ANXA2R, ANXA9, APBB1IP, APC2, APOA1, ASB4, ASCL5,
ASMTL, ATP5MGL, AXIN2, B4GALT7, BAHCC1, BIK, BOLA3, C11orf87, C17orf114, C20orf204, C5orf46, C6orf62, C9, CALHM2, CALR, CAVIN1, CC2D2B, CCDC141, CCNA1, CD1C, CD1D, CD24, CD52, CFAP206, CHERP,
CHRNA9, CLCNKB, CLEC18C, CNOT6, COL4A1, COL5A3, COL7A1, CORT, CPE, CPLANE2, CPNE4, CRYGA, CRYGN, CSMD3, CTXND1, CX3CL1, CYFIP2, CYP2D6, DBH, DLX3, DPPA3, DSG3, DUSP15, EBF4, ELOB,
EPHA5, ERLN, ERP44, ERVW-1, EXTL3, F2, FABP5, FADS6, FAM209B, FBXO15, FCER1G, FCN3, FERMT2, FGF10, FGF4, FLACC1, FRAT2, GABRR2, GAD2, GALNTL5, GATA4, GATA5, GBX1, GMNN, GNL3,
GNLY, GNRH1, GOLGA6L10, GOLGA6L4, GPR21, GPRC5D, GRIN3A, GSTP1, H2BK1, HCRT, HNRNPH1, HNRNPH2, HORMAD1, HPCAL4, HPGDS, HSD11B1, HTR3C, IFITM10, IGFBP7, IL36R, ILF3, IQSEC2, ISL1, ITGB3, ITPRID1,
JARID2, KANSL2, KCNH1, KCTD21, KIF12, KLK11, KY, LARP1B, LBHD1, LEF1, LIX1, LMO2, LMOD3, LRPAP1, LRRC66, LRRC8D, LSMEM1, LY6G6C, LY86, MADCAM1, MAGEB2, MARCHF8, MARK1, MBLAC1, MEI1,
MEP1B, MFNG, MGAT2, MINAR1, MLANA, MMP10, MROH5, MRPL20, MS4A15, MT1M, MTF2, MUC6, N4BP1, NACA2, NDUFS1, NECAB1, NFE2, NKX1-2, NMBR, NUP107, OC90, OCM, ODAD1, OLIG3, OPCML,
OR51B5, OTOA, P2RX2, P2RY2, PAX7, PCBP2, PCDHB10, PCDHGB1, PHF13, PIK3C2G, PLA2G10, PLAAT2, PPP1R3D, PRB3, PRDX1, PROSER2, PRPF39, PTGIR, RAD9B, RASA4, RGPD3, RIMS3, RNF17, RPL13A, RPS27L,
RPS3, RRAS2, RTN3, RTN4, RUVBL2, SAMD11, SBK1, SCG2, SDSL, SFTA2, SH2D1A, SLA, SLC16A11, SLC17A1, SLC22A24, SLC22A6, SLC25A3, SLC30A7, SLC35B2, SLC45A2, SLC6A13, SLC7A11, SMAD9, SMIM41, SMPD3,
SOWAHB, SP100, SP140, SPEF1, STAB2, STARD5, STOML3, STX16, SULT2A1, SUZ12, SVOP, SYCP3, TAT, TEAD2, TEX52, TFAP2A, TIMD4, TKTL1, TMED6, TPPP3, TRPC7, TTLL2, TTLL8, UBALD1, UGT2B4,
VPS37A, VSIR, WDR49, WDR74, ZBED6, ZNF534

Silenced gene: H2AZ1
